LY-294002-1019
Homo sapiens, Harmonizome dataset CMAP Signatures of Differentially Expressed Genes for Small Molecules

Set type: small molecule perturbation
Association: gene-small molecule associations by differential expression of gene following small molecule perturbation
Measurement: gene expression by microarray

Increased expression (100):
- ADARB1 (adenosine deaminase RNA specific B1)
- ADPRM (ADP-ribose/CDP-alcohol diphosphatase, manganese dependent)
- AKAP9 (A-kinase anchoring protein 9)
- ANKRA2 (ankyrin repeat family A member 2)
- ANKZF1 (ankyrin repeat and zinc finger peptidyl tRNA hydrolase 1)
- APOLD1 (apolipoprotein L domain containing 1)
- ATG2B (autophagy related 2B)
- BCL6 (BCL6 transcription repressor)
- BNIP3L (BCL2 interacting protein 3 like)
- BRD8 (bromodomain containing 8)
- BSDC1 (BSD domain containing 1)
- BTG1 (BTG anti-proliferation factor 1)
- C19orf73 (chromosome 19 open reading frame 73)
- CALCOCO1 (calcium binding and coiled-coil domain 1)
- CALHM2 (calcium homeostasis modulator family member 2)
- CBLB (Cbl proto-oncogene B)
- CBX7 (chromobox 7)
- CCDC28A (coiled-coil domain containing 28A)
- CCNG2 (cyclin G2)
- CDK19 (cyclin dependent kinase 19)
- CHKB (choline kinase beta)
- CIRSR (corepressor of RBPJ and splicing regulator)
- CNNM2 (cyclin and CBS domain divalent metal cation transport mediator 2)
- COQ8A (coenzyme Q8A)
- DELE1 (DAP3 binding cell death enhancer 1)
- DEPTOR (DEP domain containing MTOR interacting protein)
- EGR1 (early growth response 1)
- ERCC6 (ERCC excision repair 6, chromatin remodeling factor)
- ETV5 (ETS variant transcription factor 5)
- FAM174B (family with sequence similarity 174 member B)
- FOXN3 (forkhead box N3)
- GLS (glutaminase)
- GOLGA2 (golgin A2)
- GPR157 (G protein-coupled receptor 157)
- GRB7 (growth factor receptor bound protein 7)
- H2AC18 (H2A clustered histone 18)
- H2AC6 (H2A clustered histone 6)
- H2AC8 (H2A clustered histone 8)
- H2BC10 (H2B clustered histone 10)
- H2BC17 (H2B clustered histone 17)
- H2BC21 (H2B clustered histone 21)
- H2BC4 (H2B clustered histone 4)
- H2BC5 (H2B clustered histone 5)
- H2BC7 (H2B clustered histone 7)
- H2BC8 (H2B clustered histone 8)
- H2BC9 (H2B clustered histone 9)
- H3C10 (H3 clustered histone 10)
- H3C2 (H3 clustered histone 2)
- HBP1 (HMG-box transcription factor 1)
- HLCS (holocarboxylase synthetase)
- IFT25 (intraflagellar transport 25)
- IFT38 (intraflagellar transport 38)
- INPP5K (inositol polyphosphate-5-phosphatase K)
- IRS2 (insulin receptor substrate 2)
- KDSR (3-ketodihydrosphingosine reductase)
- KLHL24 (kelch like family member 24)
- LEPR (leptin receptor)
- LGALS8 (galectin 8)
- LTBP4 (latent transforming growth factor beta binding protein 4)
- MAFF (MAF bZIP transcription factor F)
- MAP3K3 (mitogen-activated protein kinase kinase kinase 3)
- MARF1 (meiosis regulator and mRNA stability factor 1)
- MED6 (mediator complex subunit 6)
- MTAP (methylthioadenosine phosphorylase)
- MXD3 (MAX dimerization protein 3)
- MXD4 (MAX dimerization protein 4)
- MXI1 (MAX interactor 1, dimerization protein)
- N4BP2L2 (NEDD4 binding protein 2 like 2)
- NBR1 (NBR1 autophagy cargo receptor)
- NDRG1 (N-myc downstream regulated 1)
- NEDD9 (neural precursor cell expressed, developmentally down-regulated 9)
- ORAI3 (ORAI calcium release-activated calcium modulator 3)
- PAIP2B (poly(A) binding protein interacting protein 2B)
- PAPOLA (poly(A) polymerase alpha)
- PBXIP1 (PBX homeobox interacting protein 1)
- PDE4DIP (phosphodiesterase 4D interacting protein)
- PIK3IP1 (phosphoinositide-3-kinase interacting protein 1)
- PNRC1 (proline rich nuclear receptor coactivator 1)
- PTCH1 (patched 1)
- RALGDS (ral guanine nucleotide dissociation stimulator)
- RIN2 (Ras and Rab interactor 2)
- RPS6KA5 (ribosomal protein S6 kinase A5)
- RTN2 (reticulon 2)
- RUNDC3B (RUN domain containing 3B)
- SIRT6 (sirtuin 6)
- SLC7A2 (solute carrier family 7 member 2)
- SMARCA2 (SWI/SNF related BAF chromatin remodeling complex subunit ATPase 2)
- SPSB3 (splA/ryanodine receptor domain and SOCS box containing 3)
- STON1 (stonin 1)
- TESK2 (testis associated actin remodelling kinase 2)
- TFDP2 (transcription factor Dp-2)
- TXNIP (thioredoxin interacting protein)
- WDR19 (WD repeat domain 19)
- WDR45 (WD repeat domain 45)
- YPEL1 (yippee like 1)
- YPEL5 (yippee like 5)
- ZNF141 (zinc finger protein 141)
- ZNF350 (zinc finger protein 350)
- ZNF589 (zinc finger protein 589)
- ZNF862 (zinc finger protein 862)

Decreased expression (99):
FOSL1, UAP1L1, BCL11B, DUSP5, FJX1, CCDC86, MIR22HG, POLE2, SH2B3, P2RY2, CWF19L1, PPP4R3B, XRCC3, ZNF232, SGK1, MLLT11, TRMU, MCM10, SOBP, PHLDA3, C2CD2, RPP25, EGLN3, HSPA2, IPO8,
POLH, KAT2A, PROCR, NPM3, SULT2B1, RAC3, SLCO4A1, GJA1, MAT2A, ADGRE5, RAI14, IL4R, SREK1IP1, ZNF668, CYP1A1, MATCAP2, CHAC1, TAF15, NUS1P3, C6orf47, CCNE2, FABP5, SLC35C1, P2RY6, TUBA4A,
RIBC2, CHST11, BPGM, DOLK, NFE2L3, XK, SLC16A6, ADORA2B, PCOLCE2, SLC25A22, ZNF770, GFOD1, LRFN4, FERRY3, RPAP2, UTP18, SPHK1, DNAJA1, MTA2, FASTKD1, GMIP, PUS1, UBE2NL, HIRA, SGTA,
PEX26, FAIM, MSX1, LIG4, CYP26A1, HEATR3, HPS5, RAPGEFL1, ITPKC, TTC27, DNAJC22, USP18, GTF2I, COA7, KCNN4, SUV39H2, UTP20, MCC, CLDN9, KPTN, ASPHD1, PHLDA2, KCTD15, SH2D4A
